# Plasmodium berghei ANKA_mouse_brain (Balb/C mice)_GDS3145_microbe:197

Organism: Mus musculus
Source: Enrichr library Microbe Perturbations from GEO
Set type: genes differentially expressed after infection
Resource: http://www.ncbi.nlm.nih.gov/geo/

Up-regulated or higher (319):
Ndufs1, Klc1, Psap, Nsf, Chn1, Omg, Polr2g, Sucla2, Eif4h, Tuba1b, Ly6c1, Peg3, Pcp4, Srp9, Rpl27a, Hnrnpdl, Eif5, Rpl31-ps12, Rpl13, Cox6c, Cend1, Ubb-ps, Slc12a5, Chgb, Gm13430,
Ppa1, Bclaf1, Ctnnb1, Gm3373, Slc25a4, Snrpn, Sltm, Srsf5, Nme2, Enpp5, Ktn1, Bex2, Dync1h1, Rasal2, Bptf, Psmd14, Gm10221, Eef1b2, Ndufb3, Nap1l5, Ndufb5, Ddx1, Atp5f1d, Myl6, Scg5,
Pin1, Rpl31-ps17, Rpsa, Cfap36, Rnf112, Cyb5a, Thy1, Dnm1, Ncdn, Amph, LOC100505293, Snrpd2, Calm2, Atp5pb, Tac1, Rpl37a, Kcnb1, Prkcb, Arpp19, Fabp7, Gria2, Rheb, Higd2a, Gstp1, Nefm,
Olfm1, Hspd1, Park7, Mycbp2, Cplx1, Nptn, Stmn2, Hmgcs1, Sptan1, H2az1, Ank3, Cox6b1, Penk, Ndufab1, Ccnl1, Saraf, Uba52, Hsph1, Gprasp1, Pisd, Stmn1, Cep19, Cox5a, Ap3d1, Ap1ar,
Fkbp3, Psma4, Sec62, Rasl11b, Mrpl39, Tceal9, Ints6, Ncor1, Klhl22, Mrfap1, Gm16374, Vapb, Rps15, Arpc3, Rab6b, Rpl7a, Apoe, Snhg11, Atp6ap2, Atp6v0e2, Rpl8, Atp1a2, Scg2, Cacybp, Ndrg4,
C78339, Sptbn1, Dab2ip, Idh3g, Atp2a2, Cadps, Gm11702, Gapdh, Mrpl27, Scg3, Rpl21, Cisd1, Pisd-ps3, Atp6v1d, Pam16, Npm1, Syne1, C1qbp, Bex3, Kcnma1, Dgkz, Plppr4, Limch1, Rps27a, Arpc5l,
Ppargc1b, Ddx3x, Aco2, Psma3, Anapc13, Rps4x, Serpine2, Scn8a, Hnrnpa3, Nudt21, Macf1, Nsfl1c, Rab5c, Fam81a, Slc38a1, Cox14, Atp5pf, Rps8, Scn1b, Psma5, H3f3b, Tceal3, Rps23, Rpl10a, Pgk1,
Mrps33, Sh3gl2, Pde2a, Selenow, Celf4, Zmynd8, Sparcl1, H2bc13, Stmn4, Sumo2, Stmn3, Gng3, Purb, Tpr, Dynll1, Rtn4, Rpl41, Oxr1, Mdh1, Pdcd5, Gm10709, Sptbn2, Psd3, Tpi1, Rpl23,
LOC100503055, Itpr1, Sem1, Caln1, U2af1, Lmo4, Ndufa8, Ero1a, Cox8a, Hsp90aa1, Ndufs6, Cbln1, Copg2os2, LOC100044627, Nkiras1, Pura, Gm8225, Cox5b, Meg3, Nme1, Dynll2, Vsnl1, Septin3, Kifc2, Dbp,
Kcnc1, Rpl6, Gm12508, Uchl1, Ly6h, Ndufs5, Ndufc1, Ntm, Scamp1, Basp1, Rmnd5a, Ppp1cc, Cfdp1, Calm1, Dnajc8, Pebp1, Cbx6, Pde1b, Lynx1, Mif, Emc2, Gm4076, Snca, Trio, Hnrnpab,
Mobp, Mt2, Srp19, Gm5526, Pclo, Nedd8, Resp18, Dctn3, Ap2b1, Camkv, Hnrnph1, Cplx2, Nefh, Meis2, Kcna1, Fbxw7, Ndufa5, Atp6v1e1, Ttr, Nudc, Rpl4, Mprip, Psmb7, Dynlt3, Gap43,
Gatd3a, Stard7, Dnaja1, Uqcrb, Cyc1, Marchf7, Ndufv2, Gad1, Gm6788, Wnk1, Myt1l, Snap25, Ppia, Ubr5, Malat1, Arl3, Sfr1, Dnajc7, Rab2a, Pomp, Bex1, Ndufa1, Mcts1, Erdr1x, Plp1,
Atp5mf, Rrp1, Rpl37rt, Hnrnpa2b1, Lamp5, Kalrn, BC094435, R3hdm1, Rps17, Vti1b, Cycs, Clta, Tma7, Atp6v1g2, Luc7l2, Zbtb18, Rsrc2, Ttc3, Mapk10

Down-regulated or lower (281):
Arln Atp5mj Abhd4 Actr2 Agt Ahcyl1 Alad Aldoc Anxa5 Aplp1 Apod Arc Arl8b Arpc1a Atp1b2 Atp1b3 Atp5f1a Atp5f1e Atp5mc3 Atp5me Atp5po Atp6ap1 Atp6v0c Atp6v0d1 Atp6v1h
Bhlhe40 Bri3 Bsg Btbd3 Btg1 C1qa C1qtnf4 Calb1 Calm3 Calr Canx Capza2 Ca8 Ccndbp1 Ccni Cct6a Cd81 Cd9 Cdc50a Cggbp1 Ckb Cldn11 Cldn5 Clptm1 Cltc
Clu Cox6a1 Coxfa4 Cpe Cryab Ctsd Ctss Rtl8a Dad1 Ddit4 Dhx15 Dnajb1 Dner Dusp1 Dusp6 Eef1a1 Eef1a2 Eef1g Egr1 Eif1 Eif2s3x Eif3f Eno1b Eno2 Enpp2
Extl2 Fau Fos Frmd6 Fth1 Ftl2-ps G3bp2 Gabarap Gabarapl1 Gabbr1 Gabra1 Gabra6 Gja1 Glo1 Glrb Glud1 Glul Gm10268 Gm10269 H3f5 Gm13363 GM19558 GM20253 Gm5805 Gm6402
Gnb1 Gng13 Got2 Gpm6a Gpm6b Gpr37 Gpr37l1 Gpx4 H3f3a Hba-a2 Hbb-b1 Herpud1 Hpcal1 Hspa5 Hspa8 Hspb1 Htra1 Igf2 Impact Impdh2 Itm2a Itm2b Itm2c Junb Kcnk1
Klf10 Klhl9 Klk6 Laptm4a LOC100503721 Lrrc58 Map1lc3a Mapk1 Marchf6 Mbnl1 Mbp Mgst3 Mid1ip1 Mlc1 Mmd Mt1 Naca Naxe Ncald Nckap1 Ndfip1 Ndrg2 Ndrg3 Ndufa3 Ndufa7
Necap1 Neurod1 Nnat Nop10 Npdc1 Nr4a1 Nrgn Nrsn1 Pcbp2 Pcp2 Pcsk1n Pdia3 Pdxp Per1 Pfn1 Pgam1 Phyhipl Pla2g7 Plekhb1 Plekhb2 Plk2 Pltp Pnp Pnrc1 Ppp1ca
Ppp1cb Ppp1r3c Ppp3r1 Prdx1 Prdx3 Prdx6 Prepl Prkar1b Psmc5 Ptgds Ptges3 Ptma Pvalb Qdpr Rab3a Rab6a Rabac1 Rac1 Rack1 Rcn2 Reep5 Rfk Rhob Rnd2 Rnf13
Rpl10 Rpl14-ps1 Rpl15 Rpl17-ps10 Rpl17-ps9 Rpl18 Rpl22l1 Rpl24 Rpl28 Rpl3 Rpl34 Rpl36al Rpl38 Rpl39 Rpl9 Rplp0 Rplp1 Rplp2 Rpn2 Rps11 Rps15a Rps16-ps2 Rps2 Rps27rt Rps28
Rps29 Rps3 Rps3a1 Rsrp1 S100a16 S1pr1 Scd2 Schip1 Sdcbp Sec23a Selenof Selenop Serinc1 Sez6l2 Sgk1 Slc16a1 Slc1a3 Slc22a17 Slc24a3 Slc3a2 Slc6a1 Smpd1 Sncb Syt4 Tcl1b3
Timp4 Tmbim6 Tmcc2 Tmed2 Tmem160 Trf Trim32 Tsc22d4 Tspan13 Tspan7 Tspyl1 Tuba1a Tubb4a Uba1 Ube2d3 Uqcr10 Uqcrc1 Uqcrh Vamp2 Vdac1 Vim Vtn Wasf1 Wbp2 Xbp1
Ywhae Ywhag Ywhah Ywhaz Zfp706 Zic1

Study: GDS3145
